# CPC006 U937 6H-ct-200783-10.0

Organism: Homo sapiens
Source: Enrichr library LINCS L1000 Chem Pert
Set type: genes differentially expressed after treatment with a drug or compound
Resource: https://clue.io/

Up-regulated or higher (163):
TRIM13, HUNK, IGHM, MLEC, CHD5, ERG, PKP3, DTL, SYNRG, KDM4C, IL27RA, CLCNKB, TIMP3, ADCYAP1, NREP, HAVCR1, IPPK, PHKA1, ASF1A, ACTL7A, MAPK1IP1L, PIGF, COPS7B, CCT8L2, CEP68,
PTK2B, PLA2G2E, PRR14, RNF34, PTPRC, MRPL24, RELB, NR3C1, DTNA, TBC1D9B, CGREF1, TBXA2R, ADAMTS7, DNMT1, RGS9, HSP90B1, WFDC8, CD163, MARS1, ASRGL1, CCKAR, CAPRIN1, INVS, PRPF4, DMWD,
CAP2, DMAC2, ZNF10, HUS1, AQP1, AKAP9, ARHGAP12, TJAP1, HSPH1, IL17RC, ETV2, LIN7A, CALM3, CCL22, MTCL1, AURKB, MPZL1, KCNMA1, CMAS, SFRP1, CYP51A1, KLHL9, MAP2K2, BSPRY, ZNF586,
AKAP8L, FSD1, UBE2C, CCND2, BMAL1, EXOSC4, NSUN6, NRXN3, EI24, CAT, NPAS1, TCF3, CLU, MPP3, AASS, BRD3OS, LRTM1, TRAM2, ANKRD12, UMPS, JAG2, TEAD3, DNAI2, TAF4, LILRB3,
PKLR, CEP76, TLE4, NCR3, ATXN10, DICER1, ENSA, COPS8, ABHD6, NOX1, CUL4B, ALG12, ANXA2P2, CRBN, CCL2, ARIH1, XK, ACD, ABR, CYP2W1, DDX31, LDAH, KIAA0319, LAP3, CCZ1,
ZNF451, AAGAB, TM4SF1, PARD3, SLC25A13, NUDT9, DENR, TBC1D1, SHTN1, IFNA14, EPOR, ANXA2P1, FBXO21, MAPRE3, RITA1, FOXC2, ACAA2, P4HA2, KCNK5, NR0B2, MIA2, CLEC16A, GRK6, CEMIP2, CROCCP3,
MTHFD2, GFUS, NR0B1, SLC27A3, ODR4, SLC19A4P, ADH5, CTBP2, TSKU, HFE, PHGDH, IGFBP1, AKTIP

Down-regulated or lower (123):
ABL1, ADAMTS2, ADPRH, AFM, AIMP2, AKR1C1, ALDH4A1, AMBN, ANKH, ANXA2P3, APOC4, APRT, ARF1, ARHGAP35, ARL6IP4, ARNT, ASAP3, ASF1B, ASGR2, ASMT, ATP2C1, ATP5PO, ATP6V0A2, ATXN3L, ATXN7L1,
BAHD1, BCLAF1, BMP3, BNIP3L, BRCA2, CACNB1, CAMK2A, CAST, CCDC177, CCHCR1, CCN2, CD27, CDC34, CDK1, CDK10, CEP164, CLDN7, CNTN2, CNTNAP1, CRB1, CTNNA1, CTNND1, CTTN, CYB5R4, CYFIP2,
CYP1A1, CYP3A43, DDX3X, DLGAP1, DNAH9, DNAJC22, DOCK9, DOT1L, EDA, EEF1D, EFCAB14, EHD1, EIF1AX, ELAC2, EP300, EPB41L2, EPHX2, FBN1, FBP2, FERMT1, FERMT2, FKBP4, FUT3, GABRA4, GALR3,
GATA3, GM2A, GNRHR, GPR135, GRB10, H3C8, HACD3, HADHB, HBQ1, HDAC6, HPCAL4, HRH3, HS3ST1, HSD17B12, HSP90AB1, ICAM3, IER3, KDSR, KIAA0753, LPGAT1, MAPKAPK2, NET1, NFKB2, NQO2, NR5A1,
NRAS, NRF1, PAX8, PLXNA1, PPP1R17, PSMB10, RC3H2, RECK, RTN2, SESN1, SLC22A1, SLC38A6, SMNDC1, TNFRSF4, TP53BP2, XBP1, ZBTB3, ZMYM2, ZNF451, ZNF821, ZNF862, ZSCAN12, ZYX
